Organism: Homo sapiens
Source: Enrichr library Diabetes Perturbations GEO 2022
Set type: genes differentially expressed in disease samples or models against controls
Resource: https://appyters.maayanlab.cloud/#/Gene_Expression_T2D_Signatures

Up-regulated or higher (133):
MYLK2, SLC15A5, MC5R, CCR7, ARHGEF38, CLDN8, HOXB5, AGR2, B3GNT4, TMEM235, FGF23, PZP, KRT8, TAC4, SLC5A1, XIRP2, ZBTB42, CABS1, ASCL4, IL27, MAGIX, ITGA2, FAM135B, PRR32, CRACR2A,
JCHAIN, KYNU, SPTA1, SCGB1C1, RIPK3, AMPD1, COL6A6, UNC5CL, CFI, CCT6B, ANGPTL8, KCNE2, CDC50B, SPATA19, BEST3, FBXO47, SLC10A4, VMO1, UGT2A2, WNT16, ISL1, TRPV1, CLNK, PEBP4, CERS3,
RBP7, CCR4, BPIFB3, CARD11, THEMIS, TTLL2, CILP, NR1I3, CCR9, SLC22A12, ATOH7, SLC16A5, NKX1-2, TRIM58, FOXR2, ZBED6, BAAT, TMPRSS3, ESRP1, TSPAN32, RERGL, NPBWR1, CCDC152, SHOX2, PIGR,
IL10, FAM124B, GPR152, MMP25, IZUMO1R, ERICH5, LCT, USH2A, FBXL13, ALOX12B, ZSWIM2, ALX1, ZAR1L, MFRP, PLIN5, PROK1, SLC18A1, PAX8, BGLAP, CPLX4, TNNI2, CDHR2, PABPC5, TC2N, PNMT,
SLC23A1, DPEP1, MYBPH, FCRL1, KLRK1, OBP2A, MYLK3, SMLR1, TFEC, DRD3, ANXA10, ITGB6, CIMAP1A, SFTPD, SYCE1, GATA4, TACSTD2, KCNMB1, NMUR1, TMEM239, HOXA7, CRYGA, OPRM1, CIMAP1D, ARG1,
BPIFA1, HAS2, KCNA3, GAL3ST2, IZUMO1, LKAAEAR1, DAO, B3GNT6

Down-regulated or lower (147):
- ABCB11 (ATP binding cassette subfamily B member 11)
- ABRA (actin binding Rho activating protein)
- ACP7 (acid phosphatase 7, tartrate resistant (putative))
- ACTG2 (actin gamma 2, smooth muscle)
- ADAMTS14 (ADAM metallopeptidase with thrombospondin type 1 motif 14)
- AK9 (adenylate kinase 9)
- AKR1D1 (aldo-keto reductase family 1 member D1)
- ANKRD33 (ankyrin repeat domain 33)
- APELA (apelin receptor early endogenous ligand)
- AREG (amphiregulin)
- ARHGAP8 (Rho GTPase activating protein 8)
- ASB17 (ankyrin repeat and SOCS box containing 17)
- ATP1B4 (ATPase Na+/K+ transporting family member beta 4)
- AVP (arginine vasopressin)
- BANK1 (B cell scaffold protein with ankyrin repeats 1)
- BATF2 (basic leucine zipper ATF-like transcription factor 2)
- BCL2L15 (BCL2 like 15)
- BCL3 (BCL3 transcription coactivator)
- BCO1 (beta-carotene oxygenase 1)
- BEST1 (bestrophin 1)
- BIK (BCL2 interacting killer)
- C3 (complement C3)
- CAMP (cathelicidin antimicrobial peptide)
- CCL24 (C-C motif chemokine ligand 24)
- CD7 (CD7 molecule)
- CDC6 (cell division cycle 6)
- CDX1 (caudal type homeobox 1)
- CFAP221 (cilia and flagella associated protein 221)
- CFAP58 (cilia and flagella associated protein 58)
- CLCNKA (chloride voltage-gated channel Ka)
- CLDN2 (claudin 2)
- CLDN20 (claudin 20)
- CLEC1B (C-type lectin domain family 1 member B)
- CLEC4D (C-type lectin domain family 4 member D)
- CTSE (cathepsin E)
- CXCL1 (C-X-C motif chemokine ligand 1)
- CXCL11 (C-X-C motif chemokine ligand 11)
- CXCR5 (C-X-C motif chemokine receptor 5)
- CYP26A1 (cytochrome P450 family 26 subfamily A member 1)
- CYP2R1 (cytochrome P450 family 2 subfamily R member 1)
- CYTL1 (cytokine like 1)
- DIO3 (iodothyronine deiodinase 3)
- DLK1 (delta like non-canonical Notch ligand 1)
- DPPA2 (developmental pluripotency associated 2)
- DRC12 (dynein regulatory complex subunit 12 homolog)
- DSG3 (desmoglein 3)
- DUOXA1 (dual oxidase maturation factor 1)
- EGR2 (early growth response 2)
- FABP1 (fatty acid binding protein 1)
- FAM167B (family with sequence similarity 167 member B)
- FANCD2OS (FANCD2 opposite strand)
- FCRL6 (Fc receptor like 6)
- FLG (filaggrin)
- FPR1 (formyl peptide receptor 1)
- GALNT5 (polypeptide N-acetylgalactosaminyltransferase 5)
- GATA3 (GATA binding protein 3)
- GCNT7 (glucosaminyl (N-acetyl) transferase family member 7)
- GJE1 (gap junction protein epsilon 1)
- GPR20 (G protein-coupled receptor 20)
- GRIN3B (glutamate ionotropic receptor NMDA type subunit 3B)
- GYS2 (glycogen synthase 2)
- HEMGN (hemogen)
- HES3 (hes family bHLH transcription factor 3)
- HPX (hemopexin)
- HRCT1 (histidine rich carboxyl terminus 1)
- HSH2D (hematopoietic SH2 domain containing)
- IGF2BP1 (insulin like growth factor 2 mRNA binding protein 1)
- IL17RE (interleukin 17 receptor E)
- IRX6 (iroquois homeobox 6)
- ITGAD (integrin subunit alpha D)
- KCNK7 (potassium two pore domain channel subfamily K member 7)
- KLF14 (KLF transcription factor 14)
- KLHL41 (kelch like family member 41)
- KRT13 (keratin 13)
- KRT25 (keratin 25)
- KRT73 (keratin 73)
- LBX2 (ladybird homeobox 2)
- LCN2 (lipocalin 2)
- LENEP (lens epithelial protein)
- LMOD1 (leiomodin 1)
- LOXL4 (lysyl oxidase like 4)
- LRR1 (leucine rich repeat protein 1)
- LRRD1 (leucine rich repeats and death domain containing 1)
- LYPD5 (LY6/PLAUR domain containing 5)
- MC1R (melanocortin 1 receptor)
- MEIOB (meiosis specific with OB-fold)
- MLANA (melan-A)
- MNDA (myeloid cell nuclear differentiation antigen)
- MORN5 (MORN repeat containing 5)
- MYOG (myogenin)
- NOX3 (NADPH oxidase 3)
- NPVF (neuropeptide VF precursor)
- NR4A1 (nuclear receptor subfamily 4 group A member 1)
- NRK (Nik related kinase)
- OSM (oncostatin M)
- PDIA2 (protein disulfide isomerase family A member 2)
- PGLYRP1 (peptidoglycan recognition protein 1)
- PKP3 (plakophilin 3)
- PLAUR (plasminogen activator, urokinase receptor)
- PLIN4 (perilipin 4)
- PMP2 (peripheral myelin protein 2)
- POU1F1 (POU class 1 homeobox 1)
- POU4F1 (POU class 4 homeobox 1)
- POU4F3 (POU class 4 homeobox 3)
- PRG2 (proteoglycan 2, pro eosinophil major basic protein)
- PRL (prolactin)
- PRSS8 (serine protease 8)
- PTGDR2 (prostaglandin D2 receptor 2)
- RAX (retina and anterior neural fold homeobox)
- SCGB2B2 (secretoglobin family 2B member 2)
- SCN10A (sodium voltage-gated channel alpha subunit 10)
- SH2D4B (SH2 domain containing 4B)
- SKA1 (spindle and kinetochore associated complex subunit 1)
- SLC26A5 (solute carrier family 26 member 5)
- SLC35G3 (solute carrier family 35 member G3)
- SLC3A1 (solute carrier family 3 member 1)
- SMCO1 (single-pass membrane protein with coiled-coil domains 1)
- SPIC (Spi-C transcription factor)
- SRMS (src-related kinase lacking C-terminal regulatory tyrosine and N-terminal myristylation sites)
- TBATA (thymus, brain and testes associated)
- TCEAL7 (transcription elongation factor A like 7)
- TDRD12 (tudor domain containing 12)
- TEKT4 (tektin 4)
- TEX12 (testis expressed 12)
- TFAP2A (transcription factor AP-2 alpha)
- TFAP2D (transcription factor AP-2 delta)
- THAP8 (THAP domain containing 8)
- TINAGL1 (tubulointerstitial nephritis antigen like 1)
- TM4SF19 (transmembrane 4 L six family member 19)
- TMEM140 (transmembrane protein 140)
- TMEM212 (transmembrane protein 212)
- TMEM52 (transmembrane protein 52)
- TMPRSS2 (transmembrane serine protease 2)
- TNFSF11 (TNF superfamily member 11)
- TNFSF15 (TNF superfamily member 15)
- TNK1 (tyrosine kinase non receptor 1)
- TNMD (tenomodulin)
- TRIML1 (tripartite motif family like 1)
- TSSK2 (testis specific serine kinase 2)
- TTLL6 (tubulin tyrosine ligase like 6)
- TYR (tyrosinase)
- UCN2 (urocortin 2)
- UGT1A1 (UDP glucuronosyltransferase family 1 member A1)
- UPK1A (uroplakin 1A)
- WEE2 (WEE2 oocyte meiosis inhibiting kinase)
- WT1 (WT1 transcription factor)
- XKR5 (XK related 5)

Gene list: GSE149468 Fasting-2Hrs Mm OlfactoryBulb
Study: GSE149468
